Organism: Homo sapiens
Source: Enrichr library LINCS L1000 Chem Pert
Set type: genes differentially expressed after treatment with a drug or compound
Resource: https://clue.io/

Up-regulated or higher (41):
HNRNPH3, PPP1R14B, CBFA2T2, ATP5F1D, AKT1, TANC2, BATF, TALDO1, SGF29, GHR, DTNB, PLXNA1, NAXD, ESR1, CYP2W1, ATF1, PTPRC, SLC22A1, ARID5B, ALOX5AP, ENPP1, GRN, NPR2, HUNK, NEU2,
RGS5, NOS3, BCL10, CEP72, JPT2, SSTR3, CDC14B, ADCY9, ABHD2, DCAF11, ARHGAP19, CDKN2D, DSG2, APOE, SNAP25, SLC27A3

Down-regulated or lower (14):
WASF3, DLGAP2, BLOC1S1, TIMM9, MAPKAPK2, BABAM2, COPS8, BLNK, NIPSNAP1, CETN3, ATXN7L1, HESX1, DNAAF2, BTBD7

Set: CPC011 PC3 24H-itraconazole-10.0
